BRD-K53417444_OTSSP167_HT29_24_h_1.11_um
Homo sapiens, Harmonizome dataset LINCS L1000 CMAP Signatures of Differentially Expressed Genes for Small Molecules

Set type: small molecule perturbation
Association: gene-small molecule associations by differential expression of gene following small molecule perturbation
Measurement: gene expression by L1000 assay

Increased expression (111):
1060P11.3 ADAMTS5 AGT ALB ANKRD10 ARMCX1 ARMCX3 ASPN ATP1A2 AZU1 BAMBI BCL6 CCNL1 CDK5R1 COL11A1 COL1A1 CSRP2 CUX1 CXCL8 DIO2 EFS EGR1 EIF4A1 ELANE FJX1
FOSL1 FOXJ3 FOXO1 GALC GLA GOLGA8A GOLGA8H GPATCH8 GPM6B HEXIM1 HHEX HSPA2 HSPA6 IFI6 IGFBP5 IL6R IRF9 IRS2 ITGA7 JARID2 JMJD6 KANK1 KLHL21 KYNU LGALS3
LHX2 LOX MAFB MALT1 MAPT MICB MME MOAP1 MS4A3 MSX1 MSX2 MT1X MXRA7 NOTCH2NLA NPTX2 NUP58 OBSL1 OLFML2A OMD PELI2 PHYH PKD1P1 PLPPR4 POLR2L POSTN
PRPF4 PXDN QPCT RAB4A RGS16 RNASE2 RNMT RPS5 RRAGD RSL1D1 SAT1 SCG5 SLC2A3 SMYD3 SNN SOD2 SPOCK1 SPRED2 SSPN STAT1 STC2 SYNE3 TCEAL9 TCF4 TRIM2
TRIP6 TSPAN7 TWIST1 UBE3B WIPF2 YTHDF1 ZBTB35 ZHX2 ZMYM2 ZNF423 ZNF91

Decreased expression (115):
ACLY, ADH1B, AIDA, AKAP7, ALCAM, AMIGO2, ANXA3, ANXA4, ANXA7, AQP3, ATP1B1, ATP8A1, C7, CASP6, CCNA2, CCT5, CD24, CD46, CDH1, CEACAM1, CEACAM5, CEACAM6, CEACAM7, CLIC4, CLIC5,
CMAHP, CRIM1, CSF1R, CYP3A5, DAPK1, DCN, DHCR24, ERBB2, ETS2, FABP1, FBN1, FDFT1, FERMT1, FEZ2, FH, FLNA, FLNB, FXYD3, GALE, GATA6, GPX2, GRWD1, HMGCS2, HPGD, ID1,
IGF2BP3, IGHM, IL1R2, ITGA6, JCHAIN, KLF5, KRT20, LAMB1, LBR, LYPLA1, MAGEA3, MAL, MALL, MBNL1, MECOM, MGP, MUC4, MYH11, NFATC3, NIT2, NR1H2, NR2F2, NRP1, ODC1, PAICS,
PAPSS1, PAPSS2, PDGFC, PODXL, PRDX2, PRKACB, PSIP1, PSMG1, RARRES1, RNASE1, RPS4Y1, S100P, SCARB2, SERPINE2, SFRP1, SFTPC, SKIC8, SLC1A1, SLC27A2, SLIT2, SORL1, SOSTDC1, STAMBP, TAGLN, TAGLN2,
TCTN1, TFDP1, TGFBR2, TIMM17B, TM4SF1, TMPO, TNFRSF21, TPM1, TRIM14, TSPAN1, TSPAN8, TXNIP, VPS28, VWF, XK
